Organism: Homo sapiens
Source: Harmonizome dataset Tahoe Therapeutics Tahoe 100M Perturbation Atlas
Set type: drug perturbation
Association: gene-drug perturbation associations by differential expression of gene following drug perturbation
Measurement: gene expression by RNA-seq

Increased expression (100):
FN1, MAGI2, NAMPT, NALF1, CALM2, TRIO, P4HA1, CD109, REV3L, SMYD3, ARB2A, PTMA, ARL6IP1, SPTBN1, CADM1, IFIT2, ABI1, UBR5, HELZ, G3BP1, TRA2A, TOP2A, SPARC, EGLN1, NBAS,
RORA, ARHGAP5, TAGLN2, EMSY, HYCC1, BDP1, PTPRJ, GLG1, SLC39A11, CHD1, LRMDA, RBM25, WSB1, NIPBL, EPRS1, PPFIBP1, LARGE1, PNPLA8, DDX60, PGK1, CENPF, MYH9, SERPINE2, TPD52, CSNK1A1,
ZC3HAV1, OTUD4, DTNA, PPME1, IFIT3, NUFIP2, AP2B1, ZFAND6, LUC7L3, BTAF1, PRELID2, TENT5A, VIM, RB1CC1, PLEKHA5, NPM1, PCCA, DNAJC5, RBM39, NUP58, PPP1R15A, ZNF407, NEMF, NCKAP5, NRG1,
AFF4, SEC62, KMT2E, FXR1, CABIN1, CTNNA1, MSANTD3, PDS5B, CDC73, HSPA9, SERINC3, ACBD3, MAP3K4, NAV2, ANKRD10, FNDC3A, GPC6, STAT1, MNAT1, HILPDA, ASAP1, SEMA3A, CANX, IFRD1, ATP13A3

Decreased expression (100):
GAPDH BACE2 ATP2C2 KRT17 NDRG1 TPT1 ERO1A SAMD4A LAMC2 PDE4D PITPNC1 ITGA2 ASPH LAMB3 STC1 SERPINE1 POTEF FTL STAT6 DSCAM AKAP12 ANXA2 CD55 SEMA3C GPRC5A
LMO7 ATOSA TM4SF1 GBE1 MUC16 TPM4 CEACAM5 SVIL PARD3 AKAP13 MYO1E S100A6 RPLP0 EZR INPP4B SLC38A1 RPS16 DLG1 ACTG1 DOCK4 PRKCA OSMR ABHD17C ANXA1 CAPN2
ERBIN RPS12 CEMIP RPS20 HSP90AA1 FTH1 RPL12 RPLP1 MBD5 RPS24 ERC2 EGFR USP34 MAP3K20 CNKSR3 NR3C1 THOC2 KDM2A PLAUR CCDC91 RCOR1 BCAR3 RPL37A RAB7A RPS25
HERC4 CLIP1 SLC24A3 KATNBL1 TANC2 RALA DOCK5 PTPRM SBF2 IGFBP3 LRRFIP1 RPL19 NPTN PPARD UGCG BMPR2 MAP7 ZNF217 RPL31 ERRFI1 BAIAP2L1 CSTB IGF2 HSP90B1 CDCP1

Gene set: Tranilast_NCI-H2122
Tranilast perturbation in NCI-H2122 cell line (Tahoe Therapeutics)
